Gene list: FYN
Organism: Homo sapiens
Source: Harmonizome dataset LINCS L1000 CMAP CRISPR Knockout Consensus Signatures
Set type: gene perturbation
Association: gene-gene associations by differential expression of gene A following perturbation of gene B
Measurement: gene expression by L1000 assay
FYN proto-oncogene, Src family tyrosine kinase. This gene is a member of the protein-tyrosine kinase oncogene family. It encodes a membrane-associated tyrosine kinase that has been implicated in the control of cell growth. The protein associates with the p85 subunit of phosphatidylinositol 3-kinase and interacts with the fyn-binding protein. Alternatively spliced transcript variants encoding distinct isoforms exist. [provided by RefSeq, Jul 2008] (NCBI Entrez Gene Database, 2534)
Link: https://ncbi.nlm.nih.gov/gene/2534

Increased expression (236):
SELENOP, XIC, PCNA, AMIGO2, SERPINA1, RPS4Y1, MMP7, ALCAM, TNFSF10, LAPTM4B, CFI, MEIS1, RARRES1, CASP10, CXCL14, TCIM, CCNA2, ESR1, IL6R, IGFBP2, CD200, ITPR3, MSX1, CPVL, EGR3,
PCLAF, FASTKD5, MAGEA3, SMC1A, MICAL2, PGGHG, CLU, C3, CEACAM5, CDC20, GCH1, ANPEP, SCAND1, DLK1, IFI6, EFNB2, IGFBP5, CD14, A2M, HPGD, ECM1, SPON1, SCGB1D2, EGR1, GALNT3,
IFI27, NPTX2, SLAMF1, GALNT10, FOLR1, IL18, C4BPA, DNAJA3, HOXB2, MUC16, TAC1, MERTK, NR2F1, S100A10, PLAT, COL10A1, AIM2, EIF5A, PCK1, MSLN, NAT1, ISG20, NPIPB3, SLPI, SLCO1B3,
NNMT, CEACAM6, HS2ST1, NEDD9, PTN, CCN2, CHI3L1, KRT8, HOXB6, IFITM1, TSPAN13, TPBG, UPP1, PEG3, LSM5, PAK1, CD52, RAB40B, NFAT5, SLC39A14, MCOLN1, CLIC5, ABHD3, ELF3, F2RL1,
MAGEA12, SLC27A2, PDLIM3, GAS1, BIRC3, ITGA3, NPY1R, DLX5, TBL1X, IQGAP2, SLC15A2, LY75, KRT18, ABCC3, PDGFD, CP, OSBPL10, GNAS, SLC20A1, SUB1, HLA-DOB, BST2, HMGCS1, RIPOR2, PROM1,
SNRPB, LGALS3, AQP1, CFH, ID3, BBOX1, H2BC5, PNMA2, SLC3A2, ITGAV, C2CD5, PPP2R2B, DPYD, IL13RA2, CEACAM1, CHORDC1, BGN, CLINT1, CDH2, TIMM9, HOPX, SFRP4, SERHL2, U2AF1, GLUL,
ARAP2, HTR2B, CCDC47, NKX2-1, SLC16A1, S100A9, TXNIP, CDCA4, GLS, COMP, SIVA1, ITM2C, DEFB1, IL17RB, HSPH1, CD55, HLA-DQA1, ID4, LGALS3BP, BIRC2, ETNK1, RESF1, SFTPC, TYMS, NRGN,
CASP2, EDN3, NEAT1, USP32P2, H1-0, HOXB7, AGR2, SERPINB1, TFPI, TRIM14, PLAAT4, ELAPOR1, GLA, TMPRSS4, CD2AP, PHB1, GSTK1, ABCB1, CANT1, DHRS7, CKS2, ATP5MC1, GUCY1A1, ABCC5, RRAS2,
SPINK2, SERPINA5, CXCL13, SARAF, NTS, ASRGL1, SPRY4, AK4, TMEM230, IER2, NHERF1, PGAM1, TRIB2, GADD45B, LIMS1, TMSB15A, SAT1, CYFIP2, MMP9, RAB11FIP1, MRPL57, CST1, GATA2, POLG2, PPIC,
CRIP1, CTSE, MFAP3L, TCN1, DHFR, ACSL5, MAST2, POU2AF1, POLE2, PITX1, FMO5

Decreased expression (226):
EIF1AY, KDM5D, BASP1, TXNDC9, ZIC1, MSMB, TCTA, ZMIZ1, GRB7, ACSL1, MGLL, SERPINB2, CSTA, PCOLCE2, NID2, OXA1L, FABP4, ADAMTS1, RGCC, SRC, SLC25A46, SRPX, PCCB, S100A8, GALNT14,
IDH2, G0S2, PLTP, HTATIP2, NME4, ARMCX2, RTN2, ACAT1, TGFBR3, SNAP25, DLD, INA, TACSTD2, EPB41L4B, SLC6A8, EEF1A2, DDX3Y, CHGB, ARHGAP29, ATP1A2, AKR1C2, FBLN1, GNG11, MAOA, DHRS3,
MFAP4, RXYLT1, UCHL1, PEG10, EHD3, SH3BGRL3, ANGPTL2, PLA2G2A, SLC38A1, CCN5, NVL, STC1, STMN2, PTGER4, GYG1, SEMA3C, CCR7, HK2, SCD, RELB, CFD, BNC2, IL7R, CTSZ, FHL1,
SERPINF1, BEX1, CLCA4, LEF1, CALML3, ADA, PBX3, AHNAK2, HSD17B11, GPNMB, EPB41L3, MB, PIK3CD, ACAT2, AKR7A2, VLDLR, MNAT1, CCNG1, ZNF423, SPRR3, FIS1, NBEA, AZGP1, GNE, WNT5A,
LYZ, AKR1B1, FTH1, QPCT, ABHD4, SERPINB3, TSPAN1, NEFH, DHRS2, ALDH3A1, COG5, MYO6, TMEM35A, PGD, DEGS1, CCP110, NRN1, PPP3CA, TSPYL5, CALB2, PEA15, MDFIC, LAMA4, ADIPOQ, KRT13,
IRS2, TUBA1A, PLIN2, MECOM, PPP1R3C, RABAC1, TPM2, SRGN, TP63, NAV3, AXL, SETBP1, PIR, LTF, ELOVL5, ACD, ITGAE, SOX11, ALDH1A3, PPP1R1A, MLF1, SLC14A1, CEMIP, TPCN1, WTAP,
CYP1A1, IVNS1ABP, TBC1D16, ATP2C1, WFDC1, CHRDL1, HSPB8, TMT1A, FYN, PPP2R3A, STATH, FASN, SLC7A11, CPM, CA12, NETO2, COLEC12, EHHADH, MICAL1, MXI1, PLBD1, MCCC1, COL16A1, DCN, CHKB,
UBR4, LAMB3, CRISP3, DES, CAV1, PCOLCE, CITED2, PRUNE2, USP9Y, FAM114A1, AMOTL2, NEDD4L, THAP10, ANG, UBE2E3, GATM, SLC48A1, PDCD4, UNC45A, ADCY1, LPAR1, ITIH5, POLR2I, DSG2, OLFM1,
CACNA1A, PRAME, EGFL6, HSPG2, INSM1, PCBP4, MID1IP1, TMEM45A, AK1, UST, DHRS9, RNF41, SMAD3, NMU, SLC7A5, APOD, PNMA8A, ZFAND1, MAB21L1, KLF11, CAV2, IGLL1, STC2, EMP2, KIF1B,
HNRNPA1
